# LJP005 MDAMB231 24H-WH-4-025-0.37

Organism: Homo sapiens
Source: Enrichr library LINCS L1000 Chem Pert
Set type: genes differentially expressed after treatment with a drug or compound
Resource: https://clue.io/

Up-regulated or higher (48):
- ABCC4 (ATP binding cassette subfamily C member 4 (PEL blood group))
- ACADVL (acyl-CoA dehydrogenase very long chain)
- ALDOC (aldolase, fructose-bisphosphate C)
- AQP1 (aquaporin 1 (Colton blood group))
- BBS1 (Bardet-Biedl syndrome 1)
- CFB (complement factor B)
- CRABP2 (cellular retinoic acid binding protein 2)
- CTSH (cathepsin H)
- CYP4B1 (cytochrome P450 family 4 subfamily B member 1)
- DDIT4 (DNA damage inducible transcript 4)
- DEPTOR (DEP domain containing MTOR interacting protein)
- DHRS3 (dehydrogenase/reductase 3)
- F13A1 (coagulation factor XIII A chain)
- FBXL12 (F-box and leucine rich repeat protein 12)
- FOXO4 (forkhead box O4)
- FZD7 (frizzled class receptor 7)
- GPC4 (glypican 4)
- HLA-DMA (major histocompatibility complex, class II, DM alpha)
- HPGD (15-hydroxyprostaglandin dehydrogenase)
- HSPB8 (heat shock protein family B (small) member 8)
- ID4 (inhibitor of DNA binding 4)
- LBH (LBH regulator of Wnt signaling pathway)
- LGALS3BP (galectin 3 binding protein)
- MAF (MAF bZIP transcription factor)
- MEF2C (myocyte enhancer factor 2C)
- MVP (major vault protein)
- NUPR1 (nuclear protein 1, transcriptional regulator)
- ORAI3 (ORAI calcium release-activated calcium modulator 3)
- PBXIP1 (PBX homeobox interacting protein 1)
- PDZK1 (PDZ domain containing 1)
- PROS1 (protein S)
- RGS1 (regulator of G protein signaling 1)
- SFTPA2 (surfactant protein A2)
- SFTPB (surfactant protein B)
- SGK1 (serum/glucocorticoid regulated kinase 1)
- SLC2A3 (solute carrier family 2 member 3)
- SLC67A1 (solute carrier family 67 member 1)
- SULT1A1 (sulfotransferase family 1A member 1)
- SULT1C2 (sulfotransferase family 1C member 2)
- TCTA (T cell leukemia translocation altered)
- TIPARP (TCDD inducible poly(ADP-ribose) polymerase)
- TMT1A (thiol methyltransferase 1A)
- TPD52L1 (TPD52 like 1)
- TPP1 (tripeptidyl peptidase 1)
- TSC22D3 (TSC22 domain family member 3)
- TWIST1 (twist family bHLH transcription factor 1)
- WASHC4 (WASH complex subunit 4)
- YPEL5 (yippee like 5)

Down-regulated or lower (24):
CCNE2 CDC20 CDCA4 CSE1L CXCL8 DKK1 ENOPH1 FABP5 GCH1 IFRD2 MELK MICAL2 MMP3 NIBAN1 PLAC8 PNP RRM2 S100A2 S100P SDC1 SERPINE1 SLC20A1 TFRC UBE2C
